Organism: Homo sapiens
Source: Harmonizome dataset Carcinogenome Chemical Perturbation Carcinogenicity Signatures
Set type: small molecule perturbation
Association: gene-small molecule perturbation associations by differential expression of gene following small molecule perturbation
Measurement: gene expression by L1000 assay

Increased expression (35):
- P4HTM (prolyl 4-hydroxylase, transmembrane)
- INPP4B (inositol polyphosphate-4-phosphatase type II B)
- ABCC5 (ATP binding cassette subfamily C member 5)
- PMM2 (phosphomannomutase 2)
- CHMP6 (charged multivesicular body protein 6)
- MLLT11 (MLLT11 transcription factor 7 cofactor)
- NOSIP (nitric oxide synthase interacting protein)
- SKIC8 (SKI8 subunit of superkiller complex)
- MAP7 (microtubule associated protein 7)
- DYRK3 (dual specificity tyrosine phosphorylation regulated kinase 3)
- CHN1 (chimerin 1)
- HEBP1 (heme binding protein 1)
- GFOD1 (Gfo/Idh/MocA-like oxidoreductase domain containing 1)
- SHB (SH2 domain containing adaptor protein B)
- IKBKE (inhibitor of nuclear factor kappa B kinase subunit epsilon)
- H2BC12 (H2B clustered histone 12)
- MBOAT7 (membrane bound acylglycerophosphatidylinositol O-acyltransferase MBOAT7)
- DHDDS (dehydrodolichyl diphosphate synthase subunit)
- UBR7 (ubiquitin protein ligase E3 component n-recognin 7)
- TRIM13 (tripartite motif containing 13)
- DIPK1A (divergent protein kinase domain 1A)
- CCNA1 (cyclin A1)
- TREM1 (triggering receptor expressed on myeloid cells 1)
- CD40 (CD40 molecule)
- CCNC (cyclin C)
- SFTPB (surfactant protein B)
- ITGA7 (integrin subunit alpha 7)
- SLC19A3 (solute carrier family 19 member 3)
- GSTZ1 (glutathione S-transferase zeta 1)
- PCDHB12 (protocadherin beta 12)
- RAB21 (RAB21, member RAS oncogene family)
- RAB31 (RAB31, member RAS oncogene family)
- EPHA4 (EPH receptor A4)
- DHX32 (DEAH-box helicase 32 (putative))
- SCGB1D1 (secretoglobin family 1D member 1)

Decreased expression (28):
CCNB2, FGFR4, LDHD, IARS2, GRWD1, RFC2, CASP7, SLC35F2, ST6GALNAC2, ITFG1, RGS2, PSMB10, TWF2, CSK, RHOC, TBC1D31, WASHC4, CCDC90B, RALA, PRSS23, CCNH, PYCR1, CHEK1, SPG11, PRPF4,
FIS1, DNMT1, RPS4Y1

Gene list: CRCGN014_HEPG2_3H:N01
disodium 4-amino-3-((e)-{4'-[(e)-(2,4-diaminophenyl)diazenyl][1,1'-biphenyl]-4-yl}diazenyl)-5-hydroxy-6-[(e)-phenyldiazenyl]-2,7-naphthalenedisulfonate 20.47 um perturbation at 3 h in HEPG2 (Carcinogenome)
